Organism: Homo sapiens
Source: Harmonizome dataset CM4AI KOLF21J CRISPRi Gene Perturbation Atlas
Set type: gene perturbation
Association: gene-gene perturbation associations by differential expression of gene A following perturbation of gene B
Measurement: gene expression by RNA-seq

Increased expression (239):
HPCAL4, MMP12, PLA1A, SLC22A24, FAM228A, CDC20B, EVPLL, OSTN, ARL5C, RERGL, CXCR4, TNR, GNLY, IFI16, IZUMO3, IRX1, SPAAR, LGALS14, SPMIP2, ASGR2, CFAP107, C20orf204, GAL3ST2, PDZD9, SPAM1,
PPBP, PTX4, TMEM176B, HIC1, FAM9C, TNFRSF13B, CDH5, NPPC, CCDC83, FGF6, SKOR2, SCN2B, OR8A1, SLC6A18, PCDHB1, SPP2, PTGER1, C3orf22, ARSF, SFXN1, ASB17, PSCA, PLCH2, CPB1, C8orf74,
PAX2, ATOH8, CCDC61, MYBPC3, TCHH, BHLHE23, MILR1, CD14, IFNA2, CATSPERH, BEND2, RHCG, DNAAF1, SRGN, FMO2, CEACAM6, OR52E5, TBX10, SAPCD1, RPL10L, CCDC187, OR9H1, DRC5, OR56B2, PRR20G,
GLYATL1B, MEIOSIN, TEX46, SPACDR, ATP4B, ABCA8, GATA4, DAO, CHRD, KLRF1, LIPK, ATP13A4, RS1, P2RY8, SIX3, MAG, FCGR2A, CXCL16, KL, VCX3A, S100G, GJD2, NPFF, PDE1B, TFEB,
KRABD1, SIX6, APOL3, AKR1B15, EDN1, TPSB2, GP2, SERPINB12, PTGIR, TIGD3, KLF1, SLC32A1, KCNK4, TMEM132E, DEFB134, GH1, SLITRK1, NUTM2B, TMIGD2, DMTN, GPR50, GP1BB, ITGBL1, TCP11X2, APOC2,
CD28, DCN, CLEC1A, DEFB135, FAIM2, GPR142, OPTC, LAMB3, DENND2D, CTRB1, CA5A, TRIM55, GSDMC, DNTT, HRCT1, COL6A5, CDRT15L2, PRR35, MESP1, GFRAL, CLEC18A, APOL1, STOML3, NNMT, NEUROD2,
TMPRSS13, CYP3A43, IL37, PPP1R3A, GPT, PITX2, RNASE9, OR6B1, CHAT, RTN4RL1, CIB3, ATP6V0D2, CD3E, ONECUT2, OSBPL10, PPP1R3C, LRRC66, ADAM33, HDAC7, EBNA1BP2, NUDCD3, ETFB, SSR2, YEATS4, TENT4A,
ERI2, TARS3, RALY, RASAL2, GFM1, LNP1, RHOB, IFT88, TFE3, POLR2M, PDCD6IP, ATXN10, RANBP10, JDP2, RIBC1, SPMIP4, MGAT4C, BCO1, GXYLT2, TTI1, HACL2, SEPTIN7, DHRS2, DYSF, CHCHD1,
C1orf146, BTNL8, ZNF99, HDAC3, ATP6V1E2, HADHA, DYDC1, IFI27L1, GIPR, TNN, MFF, PPP4R1, MASTL, MEAF6, FAAP20, HIBCH, FEM1A, PXDNL, DRAP1, RNF44, LRP8, UGP2, PLPP2, OLFM2, TCHP,
RBIS, FAAP100, KDELR1, RPP25L, KCNE5, ZYX, TUFT1, DIP2C, CDK2AP2, STXBP2, PUS10, TAX1BP1, CCDC32, ARHGAP19

Decreased expression (129):
NUTM2G, EFCAB8, CLIC5, FLT3LG, GPNMB, ABCA10, ZKSCAN3, GJA5, MS4A6E, SPMAP2L, MAGED4, KCNJ12, MYCBPAP, ADH6, EMCN, CYGB, NFAM1, PMS1, SLC6A4, DNAJC5G, TXLNB, KLHL6, AQP7, PRB2, PLCZ1,
STYXL2, ATP2B3, MOB3C, H3C4, RUNDC3A, FAM240C, DMRT1, TTC29, NUDT4B, ZWILCH, COL8A1, POLR2J3, ABHD16A, RAB9A, ADAMTS5, SETD4, CCNB2, PLIN2, UCMA, ATXN7L1, SLC9A7, MRPS21, CSMD2, HM13, COG4,
CENPE, BBC3, PELI1, FBXL19, LRRC47, HAPSTR1, DHRS4L2, MAFB, HELB, ZNF813, PEBP1, CEP70, IQCN, LY6G5C, ECHDC3, CMIP, MTUS2, BTG3, SLC39A4, VSTM1, ABTB1, C1QL3, OTUD6B, DNAJC9, DCAF12L1,
RPL3L, NAGA, POLR2E, RNF130, IGSF8, GNRHR, GUCY2C, PPIC, RMDN1, YPEL4, INPP5A, AMFR, SYTL5, LRRC3B, KSR2, DPH6, APBB3, CATSPER4, ADCY9, N4BP1, TEKTIP1, CFAP53, RTN1, ACAT1, MRPL2,
GPC2, STK36, OSBPL2, PTCHD1, KCNC4, C11orf71, CHODL, ANKFN1, DDX41, RALGAPB, ILF2, ZNF883, ZBTB47, BAZ2A, ZBTB6, MAGOH, HTR3A, DAAM1, ARPC1A, TEPSIN, PDPR, RIOK1, FNBP4, EIF4EBP2, ADAMTS2,
PTK2B, PHKB, VPS18, KPTN

Gene list: SCARF1
scavenger receptor class F, member 1. The protein encoded by this gene is a scavenger receptor that is expressed in endothelial cells. It regulates the uptake of chemically modified low density lipoproteins, including acetylated low density lipoprotein (Ac-LDL), and it may be involved in atherogenesis. This gene is regulated by the transcription factors ZNF444/EZF-2 and SP1. Alternative splicing results in multiple transcript variants. [provided by RefSeq, Apr 2013] (NCBI Entrez Gene Database, 8578)
